Organism: Homo sapiens
Source: Enrichr library LINCS L1000 Chem Pert
Set type: genes differentially expressed after treatment with a drug or compound
Resource: https://clue.io/

Up-regulated or higher (166):
HSF1, CLPX, EPRS1, RRP8, DNAJC9, NR0B2, NOTCH1, SPP1, CASQ2, JPT2, TIMM9, AMDHD2, NCK2, GOLGB1, MRPL19, SLC27A3, GADD45A, GRID2, POP4, HOMER2, SMNDC1, ARSD, ATP5F1C, HTR3A, ALDH3A2,
CFAP45, AURKA, C2CD5, LINC00652, ATOSB, IPO7, GLO1, NPRL3, CALU, FAM13B, CFAP68, CEP290, ZBTB3, PAX4, RBM15B, BATF, CHMP6, EDA, ANXA2P3, CDC40, APMAP, ZNF83, TEDC2, NAXD, FZD1,
PYY, KLK10, BNIP3L, AMACR, ZNF821, EPPK1, EPS8L2, DLGAP4, ZNF10, PRPF18, DPP6, INAVA, CPD, PTPRC, FRS3, GGA2, BLTP2, CDC20, ARHGAP28, NR0B1, CACNA1D, DDX42, CHRND, GFAP, TENT4A,
ATP2B1, XBP1, P2RY2, JUN, CDH3, ARVCF, RGS10, DLGAP1, JMJD7, COPS7B, CSF2, EMP1, CIZ1, DNAJC22, BCL10, CROCCP3, ABCF2, CACNG4, IGFBP1, ANKEF1, TRMT13, ADH5, AQP1, GPATCH1, CACNG5,
EVC, COL8A2, CEP76, GSTT4, HTR2C, ZNF91, ABHD5, HLA-DMA, RBCK1, HINT1, ALMS1, CORIN, CACNA1I, CACYBP, ZNF862, ENPP1, ANXA11, PLCE1, ITPR1, AHSG, CDC14B, GHR, ASRGL1, ADAMTS7, CBFA2T2,
IDH3A, CA12, ASPH, CBLL1, GMNN, HNRNPL, TAF4, CCL25, DOCK9, SPAG7, DRD2, FAIM, CLTA, COL1A1, KCNA10, BCKDK, BZW1, P2RY14, CEP41, EP400, ANKRA2, CRISP1, DAP, GH1, DHTKD1,
ABL1, DYNC2LI1, DTNB, ARHGAP11A, GTF2H2B, CYP2W1, HIF3A, ASCL1, FAM174B, CCT8, KCNA2, CDK2, C5, JAKMIP2, DSG2, NALF2

Down-regulated or lower (120):
- FADS3 (fatty acid desaturase 3)
- GNAI2 (G protein subunit alpha i2)
- GPER1 (G protein-coupled estrogen receptor 1)
- PSME2 (proteasome activator subunit 2)
- CTTN (cortactin)
- DCHS2 (dachsous cadherin-related 2)
- LONP2 (lon peptidase 2, peroxisomal)
- GJD2 (gap junction protein delta 2)
- TP53BP1 (tumor protein p53 binding protein 1)
- ARFRP1 (ARF related protein 1)
- DRD4 (dopamine receptor D4)
- ADI1 (acireductone dioxygenase 1)
- AAGAB (alpha and gamma adaptin binding protein)
- GARRE1 (granule associated Rac and RHOG effector 1)
- COPS8 (COP9 signalosome subunit 8)
- ACSBG1 (acyl-CoA synthetase bubblegum family member 1)
- COX7B (cytochrome c oxidase subunit 7B)
- DDAH2 (DDAH family member 2, ADMA-independent)
- GK (glycerol kinase)
- FMO5 (flavin containing dimethylaniline monoxygenase 5)
- DGKZ (diacylglycerol kinase zeta)
- SMC1A (structural maintenance of chromosomes 1A)
- DOP1A (DOP1 leucine zipper like protein A)
- ADK (adenosine kinase)
- GPATCH3 (G-patch domain containing 3)
- KIF5C (kinesin family member 5C)
- HK1 (hexokinase 1)
- VPS28 (VPS28 subunit of ESCRT-I)
- DCUN1D4 (defective in cullin neddylation 1 domain containing 4)
- VAT1 (vesicle amine transport 1)
- FCN1 (ficolin 1)
- ATP5MJ (ATP synthase membrane subunit j)
- IL1B (interleukin 1 beta)
- RPIA (ribose 5-phosphate isomerase A)
- DUSP7 (dual specificity phosphatase 7)
- IDS (iduronate 2-sulfatase)
- OXCT1 (3-oxoacid CoA-transferase 1)
- DUSP14 (dual specificity phosphatase 14)
- ANKRD27 (ankyrin repeat domain 27)
- RPN1 (ribophorin I)
- UBE2A (ubiquitin conjugating enzyme E2 A)
- HROB (homologous recombination factor with OB-fold)
- TIAM1 (TIAM Rac1 associated GEF 1)
- FER (FER tyrosine kinase)
- ARL3 (ARF like GTPase 3)
- EPHB1 (EPH receptor B1)
- FRAT2 (FRAT regulator of Wnt signaling pathway 2)
- DIPK1A (divergent protein kinase domain 1A)
- ST7 (suppression of tumorigenicity 7)
- FZD1 (frizzled class receptor 1)
- LYRM1 (LYR motif containing 1)
- NTRK2 (neurotrophic receptor tyrosine kinase 2)
- GGTLC1 (gamma-glutamyltransferase light chain 1)
- ATP6V0A1 (ATPase H+ transporting V0 subunit a1)
- PCM1 (pericentriolar material 1)
- ANKRD2 (ankyrin repeat domain 2)
- ALPK3 (alpha kinase 3)
- CDH18 (cadherin 18)
- CRLF1 (cytokine receptor like factor 1)
- ARHGDIB (Rho GDP dissociation inhibitor beta)
- COL4A6 (collagen type IV alpha 6 chain)
- ARMC8 (armadillo repeat containing 8)
- GABRG2 (gamma-aminobutyric acid type A receptor subunit gamma2)
- ATP2C1 (ATPase secretory pathway Ca2+ transporting 1)
- WASHC4 (WASH complex subunit 4)
- MTERF3 (mitochondrial transcription termination factor 3)
- MYL9 (myosin light chain 9)
- PPIA (peptidylprolyl isomerase A)
- COX7A2 (cytochrome c oxidase subunit 7A2)
- ACSL5 (acyl-CoA synthetase long chain family member 5)
- GPR161 (G protein-coupled receptor 161)
- FBXW4P1 (F-box and WD repeat domain containing 4 pseudogene 1)
- PYGL (glycogen phosphorylase L)
- AGK (acylglycerol kinase)
- ARHGEF40 (Rho guanine nucleotide exchange factor 40)
- CRYGC (crystallin gamma C)
- ANKMY1 (ankyrin repeat and MYND domain containing 1)
- STAT5B (signal transducer and activator of transcription 5B)
- FGF18 (fibroblast growth factor 18)
- ATP6V1A (ATPase H+ transporting V1 subunit A)
- GRIN1 (glutamate ionotropic receptor NMDA type subunit 1)
- HOPX (HOP homeobox)
- TRAM2 (translocation associated membrane protein 2)
- ATF7IP (activating transcription factor 7 interacting protein)
- APPBP2 (amyloid beta precursor protein binding protein 2)
- ATIC (5-aminoimidazole-4-carboxamide ribonucleotide formyltransferase/IMP cyclohydrolase)
- ACTB (actin beta)
- APP (amyloid beta precursor protein)
- IL6ST (interleukin 6 cytokine family signal transducer)
- ECEL1 (endothelin converting enzyme like 1)
- BAD (BCL2 associated agonist of cell death)
- BOP1 (BOP1 ribosomal biogenesis factor)
- TFDP1 (transcription factor Dp-1)
- DCAKD (dephospho-CoA kinase domain containing)
- CXCL13 (C-X-C motif chemokine ligand 13)
- ITSN1 (intersectin 1)
- BTN3A1 (butyrophilin subfamily 3 member A1)
- TLCD3A (TLC domain containing 3A)
- CDK10 (cyclin dependent kinase 10)
- WWC2 (WW and C2 domain containing 2)
- CDH13 (cadherin 13)
- CD47 (CD47 molecule)
- WAC (WW domain containing adaptor with coiled-coil)
- ANXA3 (annexin A3)
- CALY (calcyon neuron specific vesicular protein)
- DDX41 (DEAD-box helicase 41)
- CCDC28A (coiled-coil domain containing 28A)
- APLP2 (amyloid beta precursor like protein 2)
- CYB5B (cytochrome b5 type B)
- FRAT1 (FRAT regulator of Wnt signaling pathway 1)
- ACTL7A (actin like 7A)
- IDUA (alpha-L-iduronidase)
- ADCY9 (adenylate cyclase 9)
- EGR4 (early growth response 4)
- CDC14A (cell division cycle 14A)
- FABP6 (fatty acid binding protein 6)
- EGFR (epidermal growth factor receptor)
- MYO10 (myosin X)
- CD84 (CD84 molecule)
- ABHD2 (abhydrolase domain containing 2, acylglycerol lipase)

Set: CPC006 VCAP 6H-BRD-K31342827-12.12
